Canagliflozin (hemihydrate)_J82
Homo sapiens, Harmonizome dataset Tahoe Therapeutics Tahoe 100M Perturbation Atlas

Canagliflozin (hemihydrate) perturbation in J82 cell line (Tahoe Therapeutics)

Set type: drug perturbation
Association: gene-drug perturbation associations by differential expression of gene following drug perturbation
Measurement: gene expression by RNA-seq

Increased expression (100):
- FTH1 (ferritin heavy chain 1)
- PDIA3 (protein disulfide isomerase family A member 3)
- ADM (adrenomedullin)
- HSP90B1 (heat shock protein 90 beta family member 1)
- B2M (beta-2-microglobulin)
- ATP13A3 (ATPase 13A3)
- GOLGA4 (golgin A4)
- HMGB2 (high mobility group box 2)
- CALR (calreticulin)
- BZW1 (basic leucine zipper and W2 domains 1)
- NUP58 (nucleoporin 58)
- NAMPT (nicotinamide phosphoribosyltransferase)
- HLA-E (major histocompatibility complex, class I, E)
- FTL (ferritin light chain)
- HLA-A (major histocompatibility complex, class I, A)
- PLK2 (polo like kinase 2)
- ENO1 (enolase 1)
- HSPA5 (heat shock protein family A (Hsp70) member 5)
- CXCL8 (C-X-C motif chemokine ligand 8)
- SERPINE1 (serpin family E member 1)
- ARL6IP1 (ARL6 interacting reticulophagy regulator 1)
- BASP1 (brain abundant membrane attached signal protein 1)
- HIF1A (hypoxia inducible factor 1 subunit alpha)
- KPNB1 (karyopherin subunit beta 1)
- MKI67 (marker of proliferation Ki-67)
- COPB1 (coat protein complex I subunit beta 1)
- ZNF841 (zinc finger protein 841)
- ACBD3 (acyl-CoA binding domain containing 3)
- HSP90AB1 (heat shock protein 90 alpha family class B member 1)
- SOD2 (superoxide dismutase 2)
- PTX3 (pentraxin 3)
- NPM1 (nucleophosmin 1)
- MT1X (metallothionein 1X)
- BHLHE40 (basic helix-loop-helix family member e40)
- SF3B2 (splicing factor 3b subunit 2)
- SUCO (SUN domain containing ossification factor)
- PTPN1 (protein tyrosine phosphatase non-receptor type 1)
- UGCG (UDP-glucose ceramide glucosyltransferase)
- TMEM41B (transmembrane protein 41B)
- ELL2 (elongation factor for RNA polymerase II 2)
- WDR45B (WD repeat domain 45B)
- TOP2A (DNA topoisomerase II alpha)
- RLF (RLF zinc finger)
- DPM1 (dolichyl-phosphate mannosyltransferase subunit 1, catalytic)
- SRP54 (signal recognition particle 54)
- GPR107 (G protein-coupled receptor 107)
- SEC24A (SEC24 homolog A, COPII component)
- CHD1 (chromodomain helicase DNA binding protein 1)
- LDHA (lactate dehydrogenase A)
- NOP58 (NOP58 ribonucleoprotein)
- MORF4L2 (mortality factor 4 like 2)
- RAD21 (RAD21 cohesin complex component)
- ARFGEF2 (ARF guanine nucleotide exchange factor 2)
- DHX36 (DEAH-box helicase 36)
- WDR43 (WD repeat domain 43)
- CTDSPL2 (CTD small phosphatase like 2)
- YWHAZ (tyrosine 3-monooxygenase/tryptophan 5-monooxygenase activation protein zeta)
- RAB18 (RAB18, member RAS oncogene family)
- SYNCRIP (synaptotagmin binding cytoplasmic RNA interacting protein)
- SET (SET nuclear proto-oncogene)
- UBQLN1 (ubiquilin 1)
- NAP1L1 (nucleosome assembly protein 1 like 1)
- TMF1 (TATA element modulatory factor 1)
- LOX (lysyl oxidase)
- HNRNPU (heterogeneous nuclear ribonucleoprotein U)
- HMGN2 (high mobility group nucleosomal binding domain 2)
- SPTBN1 (spectrin beta, non-erythrocytic 1)
- OLR1 (oxidized low density lipoprotein receptor 1)
- TXNRD1 (thioredoxin reductase 1)
- SLC31A1 (solute carrier family 31 member 1)
- COQ10B (coenzyme Q10B)
- ARL5B (ARF like GTPase 5B)
- SNX4 (sorting nexin 4)
- GOLT1B (golgi transport 1B)
- WDFY1 (WD repeat and FYVE domain containing 1)
- VMP1 (vacuole membrane protein 1)
- GOLGA2 (golgin A2)
- MATR3 (matrin 3)
- MXI1 (MAX interactor 1, dimerization protein)
- POLR2A (RNA polymerase II subunit A)
- HNRNPUL2 (heterogeneous nuclear ribonucleoprotein U like 2)
- PTP4A2 (protein tyrosine phosphatase 4A2)
- TPX2 (TPX2 microtubule nucleation factor)
- PTPN12 (protein tyrosine phosphatase non-receptor type 12)
- SRRM1 (serine and arginine repetitive matrix 1)
- CALU (calumenin)
- RABGEF1 (RAB guanine nucleotide exchange factor 1)
- KIF5B (kinesin family member 5B)
- SEC31A (SEC31 homolog A, COPII component)
- IFI6 (interferon alpha inducible protein 6)
- PPP1R11 (protein phosphatase 1 regulatory inhibitor subunit 11)
- MIS18BP1 (MIS18 binding protein 1)
- B4GALT5 (beta-1,4-galactosyltransferase 5)
- RYBP (RING1 and YY1 binding protein)
- VPS53 (VPS53 subunit of GARP complex)
- CYP51A1 (cytochrome P450 family 51 subfamily A member 1)
- EIF2A (eukaryotic translation initiation factor 2A)
- OSBP (oxysterol binding protein)
- TPD52 (tumor protein D52)
- GNAI3 (G protein subunit alpha i3)

Decreased expression (100):
NALF1, TRIO, EXT1, IGFBP3, FN1, PHACTR1, DLG1, ASPH, FNDC3B, GLIS3, NDRG1, SEMA5A, INTS6, POTEF, GBE1, PLCB4, ASAP1, RBMS3, ABI3BP, PTK2, DST, LPP, AHNAK, DIAPH3, SDK1,
AKT3, FLNB, NAV2, DTNA, TEAD1, ACTG1, CCBE1, ZNF804A, SLIT2, RAD51B, TLE4, SMYD3, FHIT, ZBTB20, ZSWIM6, AGAP1, COL5A1, ATXN1, EGFR, PTPRG, PRELID2, NAV1, HSP90AA1, SLC12A8, ADARB1,
TENM3, DCBLD2, RIGI, UBE2E2, GNB1, SAMD12, ABCA1, DDAH1, LIMCH1, VEGFC, PTPRM, SBF2, SPOCK1, PARP14, ERBIN, PACS1, DEK, FARP1, MAP4, HNRNPA2B1, RUNX1, PARD3B, ADAMTS6, TMEM178B, DPYD,
PTPN14, THSD4, TMSB10, RPS6, EIF4G3, PLSCR1, MAP1B, IMMP2L, RPL35A, TNS3, DNAH11, ZC3HAV1, E2F3, CDK6, SMC4, SAMD4A, UBR5, CAST, BRIP1, EXOC4, MBNL1, BBX, GALNT18, FNIP1, RAI14
